CD27-AS1-ASO_G0215039_01-DEGs
Homo sapiens, Enrichr library FANTOM6 lncRNA KD DEGs

Set type: genes differentially expressed after knockdown, knockout, mutation or overexpression of the named gene
Resource: https://fantom.gsc.riken.jp/6/

Up-regulated or higher (306):
ABCA3, ABCD1, ABHD5, ACTRT3, ADAMTS7P4, ADGRG1, ADHFE1, ADRB2, AEN, AGPAT5, AHNAK2, AJUBA, ALDH1A3, ANKEF1, ANOS1, ANXA3, AP1M2, AP1S3, APLN, ARHGAP29, ARTN, ATG2A, ATP8B1, BASP1, BCAR3,
BEX1, BNC1, C10orf88B, C1QL1, CARD10, CAVIN2, CCDC112, CD55, CDA, CDCP1, CELSR2, CENPV, CHAC2, CHORDC1, CHRNA5, CKB, CLDN4, CLU, CLUH, CNN3, CORO1A, CORO1C, CORO2A, COTL1, CPLANE2,
CTU1, CTXN1, CXADR, CYRIB, CYSRT1, DAP, DBN1, DBNDD1, DDIT4L, DKK1, DLL3, DLX2, DUSP4, DUSP5, DVL1, EFNB2, EHD4, ELFN2, ELOVL1, ENC1, ENDOG, EPB41L1, EPHA2, ESM1, EVI2A,
EXOSC4, F2RL1, F3, FAM107B, FAM131C, FAM174C, FAM222A, FAM50B, FAXC, FBXO45, FDX1, FERMT1, FHL2, FJX1, FKBP1B, FKBP4, FOSL1, FOXN3-AS1, FST, FSTL3, FZD8, G0S2, GAL, GALNT12, GCA,
GDNF, GFRA1, GMEB1, GPRC5A, GPX3, GSR, GXYLT2, HBEGF, HES6, HOXA7, HPS6, HSP90AA1, HSPA1A, HSPA4L, HYI, IER3, IER5, IFFO2, IGFBP5, INO80C, INTS15, IRF2BP2, JUP, KCTD14, KIF21A,
KIFC3, KLF2, KRT19, LAMB3, LAMC2, LASTR, LGALSL, LINC00452, LINC00707, LINC01119, LINC01204, LINC01547, LINC01776, LINC02104, LIPJ, LOC105369187, LOC105378305, LOXL4, LPCAT1, LRATD1, LRRC47, LY6K, LYL1, MAFF, MAN1B1-DT,
MAP4K2, MARCHF3, MARCKSL1, MECOM, MED27, MELTF, MFSD2A, MIR17HG, MIR4653, MLF1, MPND, MT1A, MT1F, MT1L, MTARC1, MYEF2, MYEOV, NABP1, NACAD, NBEAL2, NECTIN1, NECTIN3, NEDD4L, NETO2, NMT2,
NOCT, NPTX2, NRG1, NT5E, NUDT15, ODC1, OTULINL, PGAM5, PGF, PHLDA1, PHLDA2, PIM2, PKIA, PKP3, PLA2G3, PLAU, PLEK2, PLEKHM2, PLK2, PLS1, PM20D2, PMAIP1, PNMA8A, POLR3G, POMGNT2,
PPTC7, PRKAG2, PRKCD, PRXL2A, PSCA, PSD, PSG1, PSG2, PSG5, PSG6, PSG8, PSG9, PSTPIP2, PTGER4, PTTG1IP, PUSL1, PVR, RAB11FIP1, RAB12, RAB15, RBM24, REEP2, RELT, RFK, RGS20,
RMRP, RNA5SP155, RNU1-1, RNU1-18P, RNU1-27P, RPL41P2, RPL8P5, RPS6KA1, RPS9, RRAD, RRS1, S100A2, S1PR1, SAPCD2, SDHAP3, SEMA4F, SEMA7A, SERINC2, SERTAD1, SFRP1, SLC12A2, SLC16A1, SLC25A4, SLC29A4, SLC31A2,
SLC35F2, SLC46A1, SNAPC1, SOWAHC, SOX11, SPSB1, SPTBN4, SRGN, SRM, STEAP3, STK26, STX1A, SYNM, TAGLN3, TDRKH, TEDC1, TENT4B, TENT5B, TESMIN, TFAP2A, TGFB2, TIGAR, TLE3, TM4SF1, TMEM158,
TMX4, TNFRSF10A, TNFRSF10D, TOMM40, TPD52, TRBC2, TRIB1, TRIM28, TRIM39-RPP21, TRIM55, TRIM6, TRIM6-TRIM34, TRIM7, TSPAN14, TUBA4A, TUBB3, TUFT1, UBIAD1, UCP2, UGCG, ULBP3, UPP1, VDAC2, VPS9D1-AS1, WNK4,
YWHAG, ZNF296, ZNF365, ZNF385A, ZNF462, ZNF703

Down-regulated or lower (492):
ABCA1, ABCA5, ACAD11, ACCS, ACE, ADAMTS10, ADAMTS13, ADAMTS5, ADAMTS9-AS2, ADCY4, AFF3, AHI1, AKAP9, ALG6, ALPK2, ANGPTL2, ANKRD26, ANKRD36, ANO6, APBA1, APLF, AR, ARHGAP24, ARHGAP26, ARHGAP6,
ARMC9, ARRB1, ASTN2, ATAD2B, ATF2, ATF7-NPFF, ATG10, ATM, ATOSA, ATXN1, ATXN7L1, BAIAP2L1, BAZ2B, BDKRB2, BICD1, BKGD, BMERB1, BMF, BOC, BTN3A1, C14orf132, C16orf86, C1QTNF6, C5, C9,
CAMK1D, CAMK4, CAMKMT, CARF, CBLB, CCDC102B, CCDC14, CCDC144BP, CCDC171, CCDC18, CCDC183-AS1, CCDC191, CCDC3, CCDC7, CCDC91, CCL2, CD27-AS1, CDC42EP4, CDK6, CDKAL1, CEMIP, CEP112, CEP162, CEP44, CFAP44,
CHD9, CHST15, CHTF18, CHUK, CLEC2D, CMAHP, CNTLN, COL21A1, COQ8A, CORO2B, CROCCP3, CSAD, CSDC2, CSPG4, CSPP1, CTC-338M12.4, CWC27, CYP4V2, DAAM2, DAB1, DAPK2, DCAF8, DCLK1, DCLRE1C, DDIT4,
DDX60, DEMA1, DGLUCY, DISC1, DLEU2, DLG2, DOCK11, DOCK9, DOK6, DPYD, DST, DYNC2H1, DZIP3, ECHDC2, EEPD1, EHBP1, EHMT1, ENOSF1, ENTPD3-AS1, ENTPD5, EOLA2-DT, ERV3-1, ERV3-1-ZNF117, ETS1, EXOC5,
EXOC6B, FAM156B, FAM227A, FARS2, FAXDC2, FBN1, FBN2, FBXL20, FBXL7, FER, FGF13, FGGY, FNIP1, FOCAD, FOXO3, FOXP2, FRY, FSIP2-AS2, FTX, GAB2, GALK2, GANC, GAS1, GATD1-DT, GLIS3,
GLYCTK, GMDS-DT, GNAS-AS1, GPC6, GPHN, GPR173, GREM2, GRIA3, GRK5, GTF2IP4, GUSBP9, HDAC4, HDAC6, HEATR6-DT, HECW1, HECW2, HERC1, HIBCH, HRH1, ID3, IFT140, IFT172, IFT43, IFT80, IHO1,
IL15, IL6R, IL6ST, IMMP2L, INTS11, INTS2, INTS6-AS1, INVS, IRAG1, ITGA8, ITPR2, JAK2, JAK3, JARID2, JPX, KANTR, KCNE4, KCNH1, KCNMA1, KCNT2, KDM4C, KDSR, KIAA0825, KIF26B, KLF12,
KLHDC1, KLHL24, KLHL28, KRTCAP2, KYAT1, L3MBTL1, LAMA2, LDB2, LENG8, LENG8-AS1, LETMD1, LINC-PINT, LINC00106, LINC00174, LINC00680, LINC00886, LINC00968, LINC01265, LINC01278, LINC01397, LINC01572, LINC03009, LMBR1L, LMF1, LMO7,
LOC100505555, LOC100505715, LOC100507053, LOC100996437, LOC101928438, LOC101929710, LOC105377623, LOC124900254, LOC344065, LOC374443, LRBA, LRIG3, LRRFIP2, MAGI1, MALAT1, MAML3, MAP3K8, MAP4K3, MAP4K3-DT, MAPK10, MASP1, MBD5, MCC, MCEE, MDN1,
METTL15, MIR199A1, MIR199A2, MIR933, MIR99AHG, MLLT10, MLLT3, MME, MON2, MOV10L1, MRGPRF-AS1, MRPS31P5, MSC-AS1, MSH3, MSI2, MTBP, MXI1, MZF1, NAALADL2, NALF1, NAPB, NBAS, NBEA, NBEAL1, NCKAP5,
NEAT1, NEK11, NFAT5, NINL, NIPAL2, NIPBL, NKTR, NLGN1, NPR3, NSL1, NT5DC4, NUP153, NUP160, OPCML, OSTC, PABIR3, PACSIN2, PAN2, PAPPA, PARAIL, PARD3B, PARD6G-AS1, PARP8, PCED1B, PCSK5,
PDE4B, PDGFD, PDGFRA, PDPR2P, PDXDC2P, PDXDC2P-NPIPB14P, PELI2, PGLS-DT, PHACTR1, PHF21A, PHKB, PIBF1, PIGN, PIGU, PIK3IP1, PLA2G4C, PLAG1, PLEKHG3, PLEKHH2, PMS2P3, PMS2P4, PODN, POLR1HASP, POLR2A, PPA2,
PRANCR, PRDX6-AS1, PRH1-TAS2R14, PRIMPOL, PRKCH, PRR4, PRRT2, PRSS12, PTBP2, PTGIR, PUS10, RABGAP1L, RAD51B, RASA1, RBMS3, REL, REV3L, RFX8, RHBDD1, RIMKLB, RIPOR3, RNF170, RNFT1, RNPC3, ROBO2,
RPL23P2, RRN3P3, RSPO3, RSU1, RUBCN, S100PBP, SAMD5, SBF2, SCAI, SCAPER, SCLT1, SCN8A, SCUBE3, SELENOP, SEMA5A, SEMA6A, SEMA6D, SERINC3, SERPING1, SETDB1, SETDB2, SGCD, SGIP1, SH3BGRL, SH3BGRL2,
SHISAL1, SHPRH, SLC24A1, SLC25A21, SLC35D4, SLC38A6, SLC39A11, SLC6A6, SLC9A8, SLC9A9, SLX4IP, SMAD9, SMC5, SMYD3, SNUPN, SOCS2, SOCS2-AS1, SOS1, SOX6, SPEG, SPICE1, SPIDR, SRBD1, SSBP2, STARD5,
STARD9, STAT2, STK3, STON1, STON1-GTF2A1L, STX12, SVIL, SYNE1, SYNE2, SYT1, TAMM41, TAOK1, TASP1, TBC1D19, TBC1D32, TBC1D5, TBC1D8B, TBCK, TCF4, TDRD3, TEAD1, TEDC2-AS1, TET1, THBS2, THRB,
TLE4, TMCO4, TMEM198B, TMEM243, TMEM91, TMLHE, TMTC2, TNS2, TRANK1, TRAPPC9, TRIO, TRMT10B, TRPC4AP, TRPS1, TSPAN3, TSSK3, TTBK2, TUSC3, UBE2Q2P1, UBR3, UGGT2, ULK4, USP37, UTY, UVSSA,
VAMP1, VPS13B, VPS13C, VPS8, VRK3, WDPCP, WDR70, WTAPP1, WWOX, XAF1, XPR1, YPEL3, ZBED8, ZBTB20, ZC3H11B, ZC3H12B, ZEB2, ZFC3H1, ZFYVE9, ZMIZ1-AS1, ZNF107, ZNF18, ZNF214, ZNF25, ZNF333,
ZNF37BP, ZNF404, ZNF519, ZNF521, ZNF529-AS1, ZNF536, ZNF567, ZNF585B, ZNF605, ZNF608, ZNF618, ZNF709, ZNF717, ZNF75D, ZNF767P, ZNF81, ZNF91
